Gene list: CPC010 HEPG2 6H-BRD-K47448802-10.0
Species: Homo sapiens
Database: Enrichr library LINCS L1000 Chem Pert
Set type: genes differentially expressed after treatment with a drug or compound
Resource: https://clue.io/

Up-regulated or higher (65):
- PSAP (prosaposin)
- GJB3 (gap junction protein beta 3)
- IMPDH1 (inosine monophosphate dehydrogenase 1)
- RNF34 (ring finger protein 34)
- KCNA3 (potassium voltage-gated channel subfamily A member 3)
- ITGB5 (integrin subunit beta 5)
- OR1D2 (olfactory receptor family 1 subfamily D member 2)
- MAB21L1 (mab-21 like 1)
- DLEC1 (DLEC1 cilia and flagella associated protein)
- MRM2 (mitochondrial rRNA methyltransferase 2)
- INVS (inversin)
- HUS1 (HUS1 checkpoint clamp component)
- IL16 (interleukin 16)
- KLHL26 (kelch like family member 26)
- NR0B2 (nuclear receptor subfamily 0 group B member 2)
- COL4A3 (collagen type IV alpha 3 chain)
- NR3C1 (nuclear receptor subfamily 3 group C member 1)
- NSUN6 (NOP2/Sun RNA methyltransferase 6)
- CNOT8 (CCR4-NOT transcription complex subunit 8)
- NPAS2 (neuronal PAS domain protein 2)
- ID4 (inhibitor of DNA binding 4)
- CSNK1A1 (casein kinase 1 alpha 1)
- TBC1D1 (TBC1 domain family member 1)
- DNMT1 (DNA methyltransferase 1)
- PDE4DIP (phosphodiesterase 4D interacting protein)
- CNOT3 (CCR4-NOT transcription complex subunit 3)
- BRD3OS (BRD3 opposite strand)
- HSPG2 (heparan sulfate proteoglycan 2)
- NR0B1 (nuclear receptor subfamily 0 group B member 1)
- COPZ1 (coat protein complex I subunit zeta 1)
- ATP6V0A1 (ATPase H+ transporting V0 subunit a1)
- GAPDH (glyceraldehyde-3-phosphate dehydrogenase)
- FZD9 (frizzled class receptor 9)
- ITGB4 (integrin subunit beta 4)
- AGO2 (argonaute RISC catalytic component 2)
- CDC14A (cell division cycle 14A)
- TAF6 (TATA-box binding protein associated factor 6)
- AOX1 (aldehyde oxidase 1)
- APBA1 (amyloid beta precursor protein binding family A member 1)
- ASF1A (anti-silencing function 1A histone chaperone)
- HUNK (hormonally up-regulated Neu-associated kinase)
- RFC5 (replication factor C subunit 5)
- PSG1 (pregnancy specific beta-1-glycoprotein 1)
- RAB3GAP1 (RAB3 GTPase activating protein catalytic subunit 1)
- LOC100508797
- CEP76 (centrosomal protein 76)
- GABPB1 (GA binding protein transcription factor subunit beta 1)
- IL12A (interleukin 12A)
- KAZN (kazrin, periplakin interacting protein)
- BMAL1 (basic helix-loop-helix ARNT like 1)
- SLC29A1 (solute carrier family 29 member 1 (Augustine blood group))
- TM4SF1 (transmembrane 4 L six family member 1)
- IGHD (immunoglobulin heavy constant delta)
- CD3E (CD3 epsilon subunit of T-cell receptor complex)
- ITGB1BP1 (integrin subunit beta 1 binding protein 1)
- BTF3P11 (basic transcription factor 3 pseudogene 11)
- SFRP1 (secreted frizzled related protein 1)
- ERG (ETS transcription factor ERG)
- PTPRC (protein tyrosine phosphatase receptor type C)
- MARS1 (methionyl-tRNA synthetase 1)
- HMOX1 (heme oxygenase 1)
- LDLRAP1 (low density lipoprotein receptor adaptor protein 1)
- CYP2E1 (cytochrome P450 family 2 subfamily E member 1)
- DYNLT3 (dynein light chain Tctex-type 3)
- GTF2H2B (general transcription factor IIH subunit 2B (pseudogene))

Down-regulated or lower (30):
- ABCC3 (ATP binding cassette subfamily C member 3)
- ADCY2 (adenylate cyclase 2)
- ADGRB1 (adhesion G protein-coupled receptor B1)
- ADO (2-aminoethanethiol dioxygenase)
- AGPAT5 (1-acylglycerol-3-phosphate O-acyltransferase 5)
- AMZ2 (archaelysin family metallopeptidase 2)
- ASMT (acetylserotonin O-methyltransferase)
- ATG12 (autophagy related 12)
- BAHD1 (bromo adjacent homology domain containing 1)
- BTBD7 (BTB domain containing 7)
- BUB1 (BUB1 mitotic checkpoint serine/threonine kinase)
- CAPNS1 (calpain small subunit 1)
- CAPRIN1 (cell cycle associated protein 1)
- CEP57 (centrosomal protein 57)
- CPNE6 (copine 6)
- CPS1-IT1 (CPS1 intronic transcript 1)
- CREBBP (CREB binding lysine acetyltransferase)
- DPY19L4 (dpy-19 like 4)
- EID1 (EP300 interacting inhibitor of differentiation 1)
- FAM149B1 (family with sequence similarity 149 member B1)
- FOXJ3 (forkhead box J3)
- HLA-DOA (major histocompatibility complex, class II, DO alpha)
- HNRNPH2 (heterogeneous nuclear ribonucleoprotein H2)
- KCNMA1 (potassium calcium-activated channel subfamily M alpha 1)
- NTRK2 (neurotrophic receptor tyrosine kinase 2)
- PIK3R3 (phosphoinositide-3-kinase regulatory subunit 3)
- PLK1 (polo like kinase 1)
- RAB11FIP2 (RAB11 family interacting protein 2)
- RC3H2 (ring finger and CCCH-type domains 2)
- RNMT (RNA guanine-7 methyltransferase)
